Genes Up-Regulated In Striatal Expression In Vehicle Treated PDE10A KO Mice Vs WT Mice GSE40377
Mus musculus, Enrichr library HDSigDB Mouse 2021

Study: GSE40377
Set type: gene signatures collected for Huntington's disease research
Resource: https://www.hdinhd.org/

Genes (22):
- Chmp1b (charged multivesicular body protein 1B)
- Coch (cochlin)
- Cpne2 (copine II)
- Dgat2 (diacylglycerol O-acyltransferase 2)
- Dusp14 (dual specificity phosphatase 14)
- Fam43a (family with sequence similarity 43, member A)
- Gnb4 (guanine nucleotide binding protein (G protein), beta 4)
- H2bc15 (H2B clustered histone 15)
- H3c13 (H3 clustered histone 13)
- H3c14 (H3 clustered histone 14)
- H3c15 (H3 clustered histone 15)
- H3c2 (H3 clustered histone 2)
- H3c6 (H3 clustered histone 6)
- H4c14 (H4 clustered histone 14)
- H4c6 (H4 clustered histone 6)
- Nnat (neuronatin)
- Pdyn (prodynorphin)
- Rab3c (RAB3C, member RAS oncogene family)
- Sema3e (sema domain, immunoglobulin domain (Ig), short basic domain, secreted, (semaphorin) 3E)
- Slc7a8 (solute carrier family 7 (cationic amino acid transporter, y+ system), member 8)
- Tmem41a (transmembrane protein 41a)
- Trim17 (tripartite motif-containing 17)
